# CPC006 VCAP 24H-bms 299897-10.0

Organism: Homo sapiens
Source: Enrichr library LINCS L1000 Chem Pert
Set type: genes differentially expressed after treatment with a drug or compound
Resource: https://clue.io/

Up-regulated or higher (13):
- CASP6 (caspase 6)
- CDC45 (cell division cycle 45)
- CEP164 (centrosomal protein 164)
- DECR2 (2,4-dienoyl-CoA reductase 2)
- DHRS12 (dehydrogenase/reductase 12)
- ETHE1 (ETHE1 persulfide dioxygenase)
- FZD1 (frizzled class receptor 1)
- IL6ST (interleukin 6 cytokine family signal transducer)
- PCLAF (PCNA clamp associated factor)
- POLR2I (RNA polymerase II subunit I)
- PPP1R17 (protein phosphatase 1 regulatory subunit 17)
- PSMB10 (proteasome 20S subunit beta 10)
- QTMAN (queuosine-tRNA mannosyltransferase)

Down-regulated or lower (15):
- ACO2 (aconitase 2)
- ACTG1 (actin gamma 1)
- APOA1 (apolipoprotein A1)
- BMP15 (bone morphogenetic protein 15)
- CCND3 (cyclin D3)
- DCAF6 (DDB1 and CUL4 associated factor 6)
- DLG3 (discs large MAGUK scaffold protein 3)
- LGR4 (leucine rich repeat containing G protein-coupled receptor 4)
- NPEPL1 (aminopeptidase like 1)
- PKLR (pyruvate kinase L/R)
- PLP2 (proteolipid protein 2)
- REEP4 (receptor accessory protein 4)
- RPA1 (replication protein A1)
- RREB1 (ras responsive element binding protein 1)
- WSB2 (WD repeat and SOCS box containing 2)
